Organism: Homo sapiens
Source: Enrichr library RNAseq Automatic GEO Signatures Human
Set type: genes differentially expressed between conditions of a GEO RNA-seq study

Up-regulated or higher (250):
ABC7-42404400C24.1, AC004813.1, AC005176.2, AC026248.1, AC105339.1, AC243945.1, ADAMTS7P4, ADGRG3, ADRA1A, AIM2, AKR1B10, ANKRD20A11P, ANKRD22, AOAH, APBB3, AQP9, ARHGAP25, ARHGEF3, ARL11, ARL5B, ARMH1, ATG10, ATG2A, ATP2A3, ATP8A1,
BANK1, BCL2A1, BCL2L15, BHLHE40, BORCS5, C19orf38, C6orf163, CALHM6, CALML3, CASKP1, CATSPER1, CCDC141, CCL3, CD37, CD48, CD69, CD82, CDIN1, CDKN2D, CDY4P, CEACAM4, CFHR1, CH17-262H11.1, CHKB-CPT1B, CHN2,
CLEC12A, CLNK, CMA1, CNTNAP3, CPA3, CRADD, CRTAM, CTC-260F20.3, CTD-2245F17.3, CTSG, CTSS, CXCL2, CYBB, DAND5, DAPL1, DDX3Y, DEFA1, DEFB103A, DEFB103B, DEFB4A, DEFB4B, DIS3L, DNAH14, EFHD2, EHD1,
EIF1AY, EIF3CL, ENPP3, EOMES, EPG5, FAM157A, FBLIM1, FCER2, FCGR1A, FCGR1BP, FCGR1CP, FCN1, FCRL3, FCRLB, FNDC3B, FO538757.1, FTH1P23, GALNT3, GATA2, GBP4, GHR, GNG2, GPCPD1, GPR84, GTF2IP12,
GZF1, H2AC25, H4C11, HBB, HBEGF, HCAR3, HDC, HIF1A, HNRNPA3P6, HPCAL1, HPGDS, HSCB, ICOS, IFNG, IGFL1, IGHG1, IGHG3, IGHGP, IGHV1-18, IGHV3-72, IGHV3-73, IGKV3D-15, IL17A, IL17F, INPP5D,
IRAG2, IRF8, ITGA3, ITGA4, KDM5D, KIF21B, KRT14, KRT5, LCP2, LILRA5, LIMK2, LIN28A, LPCAT1, LRG1, LRMDA, LRRC37A7P, LTB, LTC4S, LY86, MAP2K3, MAPK12, MAPRE2, MAS1L, MBNL3, MCOLN1,
MKRN9P, MLIP, MS4A1, MS4A2, MTND2P28, MTRNR2L4, MTRNR2L8, MYB, MYOM2, NKG7, NRG1, ODAPH, OLR1, OSM, PAFAH1B3, PAG1, PCDHGA10, PDHB, PF4V1, PI3, PIK3CD, PIM1, PLAC8, PLAUR, PLCB2,
PLCXD2, PLD1, POLR1F, PRG2, PRKY, PTGS2, PTPRCAP, PYCARD, RAB20, RAB27B, RALGDS, RANBP2, RASSF5, RETN, RGPD6, RHEX, RNF144A, RP11-111M22.2, RP11-153I24.5, RP11-181C21.4, RP11-383G6.4, RP11-691N7.6, RP11-864N7.2, RP11-925D8.1, RP13-726E6.2,
RP4-742C19.12, RP4-800G7.2, RPL17-C18orf32, RPL21P135, RPL21P75, RPL36A-HNRNPH2, RPS16P5, RPS4Y1, RRN3P2, RRP12, RSAD2, RYBP, SCIMP, SCLT1, SELL, SIGLEC14, SINHCAFP3, SLC25A37, SLC25A52, SLC7A5, SLC8A1, SLPI, SMYD3, SP140, SPATA13,
SPRR2A, STAP1, STRA6, TAGAP, TBC1D27P, TMEM156, TMSB4Y, TNFSF14, TPSAB1, TPSB2, TREX2, TSSC2, TUT4, TXLNGY, USP36, USP9Y, UTS2, UTY, VAV1, VPS37B, XCL1, XCL2, ZFY, ZNF331, ZNF839P1

Down-regulated or lower (250):
PRSS3 HES6 CFD TBC1D8 MYOC FBXO2 XAGE1B EPHX3 PVR TMEM203 C5orf15 AKAP12 RBM15B PLEKHM3 LORICRIN B3GALT4 RP11-157G21.2 EGLN3 IL18R1 EBI3 ABHD8 PDE2A MMP14 TFAP2C CHST1
MYO1C PADI2 CNOT12 FKBP5 NPR1 DSG2 XAGE1A KEAP1 RGL1 AC006011.4 CD163 FCGBP LAMP3 RP11-758N13.3 RAMP1 DNAAF9 SLC1A5 CEBPD TRIM47 PMAIP1 CLMP NCKAP5 COLGALT2 MSANTD3-TMEFF1 ZCCHC17
RASSF2 HOMER2 AKR1C1 GUCA2B EMC6 ENPP4 PCDH10 NLGN2 TNNI1 FAF2 TNFRSF6B KCNQ3 ZBTB16 PRSS36 RP11-134L4.2 CHPF2 LPL HMOX1 GYPE CYP1B1 ACKR4 TRIB3 OSCAR RAMAC EPOP
RPS19BP1 BMERB1 AKR1C2 ME1 TCHH ADIRF AC006509.7 RAB7B MICALL2 YIF1A SLC52A2 AC007325.2 ENPP5 PDGFRA THBS2 APOD HMG20B RPS6KA2 GPR68 SLC1A2 TACSTD2 SCAF1 SH3PXD2B APOO CA12
SLC9A2 SETP9 LRRC4C CH507-9B2.9 GLYAT TXNIP RP11-438E8.2 SH2D4A FOXN2 ZMYND15 CCL22 RDX LHCGR COMMD5 C11orf86 RCAN1 AARS1 AC107081.1 RPL39P38 MARCO SLC25A20 TBX3 CLEC4F SLC1A3 FABP5
LAD1 TMIGD3 SCN5A DYNLT1 TMEM114 MYO5C TVP23A PICK1 OLFM2 RNASE4 ADGRD1 PCBP3 IL1R2 DERL2 NPM1P40 CES1 BIN1 FNDC4 NAV1 MEP1A FXYD6 RPL21P119 SLAMF9 LAMA2 RND3
MMP2 CEBPA ADORA3 ALOX15 IL36R RNASE1 DNASE1L3 TNFAIP1 CDK2AP1 PAPSS2 PFKP CDK16 UAP1 IGFBP4 SLC25A48 FMN1 CLLU1-AS1 MLF2 CST7 TGFA RCN3 TXN C14orf119 MACROH2A2 IL7R
MT1A DIO3 FBLN1 GALNT18 ZFHX2 LOC102723475 MT1P3 S100A3 MFSD12 YPEL4 RFX8 RP11-443P15.2 BDKRB2 MIEF1 AL691477.1 CSPG4 JDP2 RP11-543P15.1 SERPINF1 WBP1L WDR5 RP4-728D4.3 CPTP POGLUT1 NECTIN4-AS1
GPR157 IL4I1 PNOC GNG8 NPAS3 TRADD ENTR1P1 AL132640.1 RP11-179A10.2 RNASE13 RASAL2 ECM1 ANKRD36BP1 THRB PKP2 MAP3K14 RASL11A SLC39A12 LRR1 ABRAXAS2 LIMCH1 AGRN NKAIN2 SLC39A13 NEFH
GSN HS3ST5 RP3-340B19.5 SLC16A8 ADPRS TALDO1 MARCKSL1 ENTPD6 SPTLC3 KCNE1 CD207 DNAH11 HLA-DOB DNMBP NFE2L3P1 EMP2 CALCRL MEDAG PC SLC27A3 ANG TSPAN8 DGKA CLDN1 TNFRSF4

Gene list: Scrnaseq Cd45 Cd3-Cd19 Hs GSE155850 1
Study: GSE155850
